ZNF213
Homo sapiens, CM4AI KOLF21J CRISPRi Gene Perturbation Atlas, Harmonizome

Up-regulated genes (182):
AASS ACP5 ACSM1 ADGRV1 ADH1A AGTR1 AKAP6 AKR7L ALX1 ANXA8 AQP1 ARHGAP40 ART4 ASPA ATP4B ATP6V0D2 B4GALNT1 C2orf66 C2orf92 C3orf80 C9orf152 CACNB4 CACNG3 CAPSL CBL
CBLN3 CCR1 CD209 CDH5 CELA3A CELF3 CFAP45 CFAP53 CHRDL2 CHST8 CIB3 CIMAP1D CLBA1 CMTM2 CNGB1 COL9A3 COQ8A CRYAA CYSLTR1 DCN DCUN1D2 DERPC DNHD1 DYNLT2 DYTN
ENTPD8 FABP12 FAM43B FAM81B FAM9B FATE1 FBXO31 FRK FZD1 G6PC1 GABRA6 GARIN5B GATA2 GNRH1 GP1BB GPBAR1 GRAMD4 GTF2A1L HCRTR2 HMGCS2 HS3ST6 HTR4 IL17B IL1RAPL1 IL36R
IZUMO3 JAML JARID2 KCNV1 KIAA1210 LEP LOC107986837 LRCOL1 LYZL1 MAMDC4 MBLAC1 MC5R MOS MPO MPP4 MRPL45 MSX2 MTMR1 MYBPC2 MYCT1 MYEOV NEURL3 NLRP3 NOTCH4 NPBWR1
NPIPA7 OAS2 OLFML2B OR2A1 OR2A5 P2RY6 PCDHGA9 PFKFB1 PI4KA PLA2G12B PLSCR1 PNMA6F PPP2R5A PRR29 PTCHD1 RBPJL REM2 RIPPLY2 RNASE1 RPS11 RTL5 RUFY4 S100A3 SAMD10 SBDS
SCIN SDR9C7 SEMA6A SERPINB8 SFTA2 SHISA8 SLC22A24 SLC25A17 SLC39A5 SLC51B SLC5A8 SLC66A1 SLC6A4 SLC9B1 SMYD1 SOWAHA SPAAR SPI1 SPMIP3 SPRR2F SRGN SSTR3 ST18 STEAP4 STRBP
STRC STX11 STYXL2 SVOP TAF7L TDRD6 TFEC TMEM156 TMEM191B TMIGD1 TNFSF8 TNFSF9 TPSG1 TRIM74 TSC22D2 TSPAN19 TTLL1 TUNAR USP50 VEGFD VWA3B VWC2L WDFY1 WDFY4 WDR73
XAF1 ZAN ZBED6 ZMYND10 ZNF534 ZNF596 ZRANB1
